Gene list: LJP007 HT29 24H-sirolimus-10
Species: Homo sapiens
Database: Enrichr library LINCS L1000 Chem Pert
Set type: genes differentially expressed after treatment with a drug or compound
Resource: https://clue.io/

Up-regulated or higher (54):
- MARCKS (myristoylated alanine rich protein kinase C substrate)
- IFI44 (interferon induced protein 44)
- KDM5D (lysine demethylase 5D)
- OAS1 (2'-5'-oligoadenylate synthetase 1)
- TCTA (T cell leukemia translocation altered)
- NPDC1 (neural proliferation, differentiation and control 1)
- ANXA4 (annexin A4)
- LAMA3 (laminin subunit alpha 3)
- TCN1 (transcobalamin 1)
- IGFBP2 (insulin like growth factor binding protein 2)
- ZIC1 (Zic family zinc finger 1)
- RPS4Y1 (ribosomal protein S4 Y-linked 1)
- MUC5B (mucin 5B, oligomeric mucus/gel-forming)
- MFAP5 (microfibril associated protein 5)
- EDN1 (endothelin 1)
- HERC6 (HECT and RLD domain containing E3 ubiquitin protein ligase family member 6)
- CD55 (CD55 molecule (Cromer blood group))
- MX2 (MX dynamin like GTPase 2)
- SPATA20 (spermatogenesis associated 20)
- PNMA2 (PNMA family member 2)
- MVP (major vault protein)
- IGHD (immunoglobulin heavy constant delta)
- IFIT1 (interferon induced protein with tetratricopeptide repeats 1)
- SAMD4A (sterile alpha motif domain containing 4A)
- IFI44L (interferon induced protein 44 like)
- MID1IP1 (MID1 interacting protein 1)
- ARHGAP29 (Rho GTPase activating protein 29)
- TAX1BP3 (Tax1 binding protein 3)
- ABLIM1 (actin binding LIM protein 1)
- IFI6 (interferon alpha inducible protein 6)
- RRP12 (ribosomal RNA processing 12 homolog)
- TRDV3 (T cell receptor delta variable 3)
- MX1 (MX dynamin like GTPase 1)
- DNM1 (dynamin 1)
- GAA (alpha glucosidase)
- DDX3Y (DEAD-box helicase 3 Y-linked)
- CRIP1 (cysteine rich protein 1)
- C2CD5 (C2 calcium dependent domain containing 5)
- SEL1L3 (SEL1L family member 3)
- EIF1AY (eukaryotic translation initiation factor 1A Y-linked)
- RABAC1 (Rab acceptor 1)
- PHYH (phytanoyl-CoA 2-hydroxylase)
- FCGBP (Fc gamma binding protein)
- IRF9 (interferon regulatory factor 9)
- TACSTD2 (tumor associated calcium signal transducer 2)
- PAN2 (poly(A) specific ribonuclease subunit PAN2)
- IFI27 (interferon alpha inducible protein 27)
- ALOX5AP (arachidonate 5-lipoxygenase activating protein)
- DDX60 (DExD/H-box helicase 60)
- ISG15 (ISG15 ubiquitin like modifier)
- PLAC8 (placenta associated 8)
- RELB (RELB proto-oncogene, NF-kB subunit)
- FOXO4 (forkhead box O4)
- BST2 (bone marrow stromal cell antigen 2)

Down-regulated or lower (34):
- ADGRE2 (adhesion G protein-coupled receptor E2)
- AKR1C1 (aldo-keto reductase family 1 member C1)
- AKR1C2 (aldo-keto reductase family 1 member C2)
- AKR1C3 (aldo-keto reductase family 1 member C3)
- AREG (amphiregulin)
- BAG2 (BAG cochaperone 2)
- C7 (complement C7)
- CDC42 (cell division cycle 42)
- COL1A2 (collagen type I alpha 2 chain)
- CSGALNACT1 (chondroitin sulfate N-acetylgalactosaminyltransferase 1)
- DDIT4 (DNA damage inducible transcript 4)
- ELK3 (ETS transcription factor ELK3)
- EPCAM (epithelial cell adhesion molecule)
- EREG (epiregulin)
- FKBP5 (FKBP prolyl isomerase 5)
- GPX3 (glutathione peroxidase 3)
- GUCY1A1 (guanylate cyclase 1 soluble subunit alpha 1)
- HAT1 (histone acetyltransferase 1)
- HDGFL3 (HDGF like 3)
- MEF2C (myocyte enhancer factor 2C)
- MEIS2 (Meis homeobox 2)
- NIBAN1 (niban apoptosis regulator 1)
- P2RX5 (purinergic receptor P2X 5)
- PLPP3 (phospholipid phosphatase 3)
- PLPPR1 (phospholipid phosphatase related 1)
- PRNP (prion protein (Kanno blood group))
- PTGDS (prostaglandin D2 synthase)
- RGS2 (regulator of G protein signaling 2)
- S100A7 (S100 calcium binding protein A7)
- SRP72 (signal recognition particle 72)
- STAT3 (signal transducer and activator of transcription 3)
- TFAP2B (transcription factor AP-2 beta)
- TM9SF3 (transmembrane 9 superfamily member 3)
- UCHL3 (ubiquitin C-terminal hydrolase L3)
